BRD-K66013406
Homo sapiens, Harmonizome dataset LINCS L1000 CMAP Chemical Perturbation Consensus Signatures

Set type: small molecule perturbation
Association: gene-small molecule associations by differential expression of gene following small molecule perturbation
Measurement: gene expression by L1000 assay

Increased expression (231):
PSG4, DNAJC16, ALPK1, ABHD17B, MAPK13, PSG7, SPN, ZNF665, ZNF611, FAIM, EDEM1, ZNF271P, MRPS15, TASL, GNL3L, INPP5D, CXCR4, TAF1D, LRRK1, RBBP4, IRF9, VWA8, AASDHPPT, SCIN, MFF,
SLC2A9, RCBTB1, PSG9, CD84, PRRG4, SH3PXD2A, ITGA4, ADAMTSL3, RGS5, GATA3, EDEM2, ZSWIM1, GOLIM4, ST6GALNAC2, ZNF12, SLC17A3, ZBTB38, KCNJ14, SPTBN1, POLR1B, SNTB1, GATC, ADGRL2, SCP2, SCAF8,
ZNF44, SCN10A, CANX, RALGPS2, TCP10L, MED13, CARMIL1, TRIM10, PLSCR1, ABCB1, PTPRN2, KIF5B, ZKSCAN1, SRPX2, GTF2H3, SPRY2, EHD3, NUP210, UBE2D2, AHR, PIBF1, PDPR, LCP2, SUGCT, NTF3,
TBC1D8B, RNF128, RUFY3, STRN3, ERG, CCNG1, KDM5D, TAS2R4, HELZ, RMND1, HTR1F, RPLP2, RHOBTB1, TMEM260, HAUS2, LRRC37A3, CDH3, PCDH17, ZNF536, FBXW12, PTGS1, RBBP8, TRIM66, IPO7, RHOH,
ACKR2, CD53, TRA2A, DNAAF2, CLDND1, ZNF124, TUBGCP4, ACYP1, CACNA1D, KIF3A, ZBTB35, DIP2A, CHMP1B, FZD6, SHBG, DPP4, CYP2J2, ZNF224, SMIM8, SH2B2, HNRNPK, FLT1, MINDY2, ARHGAP24, TFB2M,
ERCC4, MAPK9, SCGB2A1, ATXN2, NTM, MOXD1, ADGRA2, SLC35D1, STARD13, METTL8, SH2D3C, OAS3, ADAM19, MRPL39, CFLAR, CCDC30, DNAH2, TRIM22, CARTPT, IFNGR1, ASPA, WNT2, HOXB6, FRY, MEIS1,
ZNF160, RARRES2, ETV6, CEACAM5, RPL38, ATP8B1, GP2, YWHAB, ZNF721, CD69, DIS3, TBX6, CLIP1, PTCD2, ADAM17, SLC39A6, KCNJ8, TXNL1, MCC, RBPMS, RAPGEF5, GUSBP3, SLC2A1, SS18, SNX19,
RPS17, ERO1A, PTER, OAS1, HOXA11, FOXP3, CASP2, TOX, METAP2, RBMS1, C1QBP, MECOM, PCLAF, MFAP5, IFI44L, PLS1, DFFA, PTPRM, LAPTM5, OSGEPL1, RPRD1A, BTG3, UIMC1, NDUFA7, SLC2A5,
XRCC2, DYNLL1, AOX1, CALML4, MED18, GUCY1A1, TMEM212, CALHM2, MFHAS1, HHEX, OSBPL1A, MAIP1, PGLYRP4, GUCY1B1, NCK1, IVL, TEK, P2RX1, ARMC8, KIF5A, OR2H1, GDF10, RET, MTF2, RPP14,
MTCL1, TRAF3IP2, INCENP, NPIPB3, ERC1, HOXB5

Decreased expression (222):
DPF1, TRIM17, ADCY2, SLC29A1, SIDT2, SLCO5A1, DLL3, MEPE, FAM131B, KLRC3, PANK2, RNF5, GCNT2, TOM1, BSN, SRF, NLGN3, ATAT1, CMTR1, CDK5R1, EHD1, PLPPR2, SLC17A7, SLC39A1, HPCAL4,
GDAP1L1, CAMKV, KCNJ4, PACSIN2, NADK, CLGN, GFOD3P, PEX26, ADGRE5, MAD2L1BP, IGHMBP2, BRINP3, RFPL1S, XIC, CX3CL1, CELSR3, S100A5, ASB1, WDR25, MCOLN1, WWP2, LPAR4, ZMIZ2, FAM110D, PIMREG,
ACP2, TMEM214, ADGRB2, FUT9, FOXG1, RETREG3, SMCO4, GPM6A, EGR4, SLC25A1, TBC1D13, RNF121, VKORC1, ZDHHC7, SUSD5, H2BC11, KLHDC4, ING2, CACNA1I, TMEM127, PYGO1, CTDSP2, SSBP2, P2RY10, SCAPER,
AGAP2, ATP6V1F, C1orf159, PRDM13, IFT122, CCDC134, KIF21B, EGF, DGS2, PRUNE1, SLC9A1, SYNGR3, TACC3, CLSTN2, SETD1A, TAF15, KPTN, DTX3, EDDM3B, PCYT1B, CLC, EIF2AK2, RANGAP1, EFNB3, ZBTB22,
SLC30A10, ATP8B3, SLC12A5, FUS, PGRMC2, CUL7, MAGEL2, SNAPC2, DUSP9, KCNH1, COL4A5, MIOS, TCIRG1, SND1, GSTM2, NPAS1, VCX2, FXYD7, DEFB126, CASP9, CYB5R3, IQSEC2, XPNPEP1, CCK, NOTCH2,
G6PD, KIAA0513, DRG1, NCAPH2, EML3, BRD9, CPVL, TBC1D10B, TNFSF13, TCF25, TMEM132A, TOP3A, GALNT10, CRHR1, TJAP1, TMX4, PLPPR1, OTUD7B, SLC25A44, SGF29, TBCD, NELL2, PPM1E, ATP6V1A, NPTXR,
CNKSR2, XPO6, SLC30A4, MTG1, KLF10, NRGN, TRIM27, THAP7, WIF1, PLEKHA6, DPEP2, TMEM134, GTPBP1, IGSF3, B4GALT3, ZFP69B, ADAM7, LMO1, HOXC10, P2RX2, LYPD3, MBNL1, TP53I11, ATP6V0C, ZNF331,
ARF3, POFUT2, CHRD, OR7A17, NCAN, PRSS50, GPRC5B, RPRM, KCTD5, C1QL1, TUBGCP2, DOC2A, COL2A1, RIT2, NAGK, CDON, HIRA, DDI2, ARHGAP45, CDK16, ADD2, SAGE1, GPR162, HAUS6, ARL4A,
MAP6D1, KLHL36, LGALS8, SLC11A2, GABBR1, USP1, POLR2A, RXRA, GPRC5C, PLAAT1, MAP3K3, SELPLG, ATP6V0B, CFAP43, MVD, CHFR, BLVRA, SEMA4C, CHST10, HRH4, YKT6, UAP1
